CPC001 HCC515 24H-o-2050-10.0
Homo sapiens, Enrichr library LINCS L1000 Chem Pert

Set type: genes differentially expressed after treatment with a drug or compound
Resource: https://clue.io/

Up-regulated or higher (73):
- ABHD6 (abhydrolase domain containing 6, acylglycerol lipase)
- ADGRG1 (adhesion G protein-coupled receptor G1)
- ADRA1A (adrenoceptor alpha 1A)
- ALG12 (ALG12 alpha-1,6-mannosyltransferase)
- ANXA2P1 (annexin A2 pseudogene 1)
- ANXA2P2 (annexin A2 pseudogene 2)
- AOX1 (aldehyde oxidase 1)
- APMAP (adipocyte plasma membrane associated protein)
- ARID4B (AT-rich interaction domain 4B)
- ATP1B1 (ATPase Na+/K+ transporting subunit beta 1)
- ATP6V0A1 (ATPase H+ transporting V0 subunit a1)
- CAST (calpastatin)
- CCDC30 (coiled-coil domain containing 30)
- CCND2 (cyclin D2)
- CDC14B (cell division cycle 14B)
- COPS7B (COP9 signalosome subunit 7B)
- COPS8 (COP9 signalosome subunit 8)
- CPNE3 (copine 3)
- CTNNAL1 (catenin alpha like 1)
- CXCR4 (C-X-C motif chemokine receptor 4)
- DNMT1 (DNA methyltransferase 1)
- DTNA (dystrobrevin alpha)
- ESR1 (estrogen receptor 1)
- EXOSC4 (exosome component 4)
- FAM234B (family with sequence similarity 234 member B)
- FBXO24 (F-box protein 24)
- FGFR4 (fibroblast growth factor receptor 4)
- FSD1 (fibronectin type III and SPRY domain containing 1)
- GABPB1 (GA binding protein transcription factor subunit beta 1)
- HAVCR1 (hepatitis A virus cellular receptor 1)
- HLA-DRA (major histocompatibility complex, class II, DR alpha)
- HTR5A (5-hydroxytryptamine receptor 5A)
- ICAM2 (intercellular adhesion molecule 2)
- IGF1R (insulin like growth factor 1 receptor)
- IL16 (interleukin 16)
- INTS9 (integrator complex subunit 9)
- IPO9 (importin 9)
- LAMP2 (lysosome associated membrane protein 2)
- LGALS8 (galectin 8)
- MSX1 (msh homeobox 1)
- NPBWR2 (neuropeptides B and W receptor 2)
- NPHP4 (nephrocystin 4)
- NPR1 (natriuretic peptide receptor 1)
- NPRL3 (NPR3 like, GATOR1 complex subunit)
- NR0B1 (nuclear receptor subfamily 0 group B member 1)
- NR0B2 (nuclear receptor subfamily 0 group B member 2)
- NRXN2 (neurexin 2)
- NTRK2 (neurotrophic receptor tyrosine kinase 2)
- OSBPL7 (oxysterol binding protein like 7)
- PGAM1 (phosphoglycerate mutase 1)
- PKLR (pyruvate kinase L/R)
- PMP22 (peripheral myelin protein 22)
- PPP1R14B (protein phosphatase 1 regulatory inhibitor subunit 14B)
- PPP2R5D (protein phosphatase 2 regulatory subunit B'delta)
- PRKX (protein kinase cAMP-dependent X-linked catalytic subunit)
- PRPF18 (pre-mRNA processing factor 18)
- PSORS1C2 (psoriasis susceptibility 1 candidate 2)
- REEP4 (receptor accessory protein 4)
- RIPOR1 (RHO family interacting cell polarization regulator 1)
- SFRP1 (secreted frizzled related protein 1)
- SOS2 (SOS Ras/Rho guanine nucleotide exchange factor 2)
- SYT1 (synaptotagmin 1)
- SYT11 (synaptotagmin 11)
- TAPBPL (TAP binding protein like)
- TAX1BP1 (Tax1 binding protein 1)
- TBC1D1 (TBC1 domain family member 1)
- TBR1 (T-box brain transcription factor 1)
- TCP10L3 (t-complex 10 like 3 (pseudogene))
- TOMM34 (translocase of outer mitochondrial membrane 34)
- TXNRD1 (thioredoxin reductase 1)
- UBR7 (ubiquitin protein ligase E3 component n-recognin 7)
- UCP3 (uncoupling protein 3)
- ZNF407 (zinc finger protein 407)

Down-regulated or lower (42):
ADD3, AGK, AKR1C1, ALDH6A1, AP1M2, APOC4, ARHGAP35, ARL2BP, ASGR2, ATP2C1, BABAM2, CAPN1, CBLB, CCDC81, CLDN14, CLEC11A, COBLL1, COL8A1, DFFB, DHRS2, DNAJC4, DPYD, DSCR4, FDPS, FKBP8,
HBB, HHEX, IGF2R, IGFBP2, LINC00574, NTRK2, PDIA6, PIK3C2B, PPIG, PRB1, PSMC6, PVRIG, RAP1GAP, SLC25A16, SOX4, SQOR, TSPOAP1
